Organism: Homo sapiens
Source: Enrichr library Table Mining of CRISPR Studies
Set type: hits from tables of published CRISPR screens

Genes (12):
TNNT2, TNNI1, MYOG, HSPB2, CAV3, MLEC, CASQ2, MYBPH, TNNI2, DDR1, MYH6, MYOZ2

Gene set: Differentiated rqm qm myod ko, PMC5495663 (Table2)
Study: PMC5495663
